Organism: Homo sapiens
Source: Harmonizome dataset CM4AI KOLF21J CRISPRi Gene Perturbation Atlas
Set type: gene perturbation
Association: gene-gene perturbation associations by differential expression of gene A following perturbation of gene B
Measurement: gene expression by RNA-seq

Increased expression (229):
BHLHA9, NLRP5, NLRP3, ICAM2, IL36G, IRX1, SLC22A16, NPC1L1, NR2F2, C15orf62, DDX53, PLVAP, INHBC, SLC10A5, NKAPL, GAD2, LRRD1, HEPN1, SLX1A, ZNF436, TMEM235, GBA3, ESAM, MFSD6L, NGFR,
SPRN, PSORS1C1, SCN3A, OR11G2, UROC1, RPEL1, OR10G4, TMEM45B, CLDN2, CLDN9, SLC6A2, CSNK2A3, GYS2, SP7, CD14, SPINT3, ASPA, TLX2, SLC30A2, DMRTC1B, EPHX4, PAX2, NANOS2, SLC25A41, ADTRP,
DNASE1L2, HORMAD2, BHLHE23, PNMA5, OR8A1, XAF1, C1orf53, AIRE, PTGS2, BMP3, MPO, ACOT12, SCG2, BFSP2, TREML1, ANKK1, SLC26A9, CPB2, SLC26A1, OR2AJ1, FSCN2, DRP2, CNTNAP4, ZNF366, CFB,
CCDC198, PRSS38, TSPYL6, PDCD1LG2, C7orf33, MYOCOS, ARL13A, AICDA, KLF1, SAMD9, ASDURF, IRAG2, TEX12, SELE, MT3, CATIP, GPRASP3, UBXN10, SH2D1A, FAM240C, FOXS1, OR52N4, VMO1, FCER1G, NPY2R,
IRF2-DT, EOMES, CIMAP1D, CPN2, OTP, KCNA2, SMIM31, FAIM2, MYMK, CFAP276, KLK15, AVPR1A, FIMP1, SLC7A9, CELA2A, ATP2B3, CYP1A1, CYP2A6, CTAGE9, CDKN2A, LCT, NXNL1, OR56A4, EXOC3L1, ZAN,
SLC45A2, ABCG8, A3GALT2, PCDHGB5, GPR132, PCDHGB4, ALOXE3, COX7B2, SLC2A7, EVPLL, BCO1, IFIT1B, IL40, CSAG3, TBXA2R, MEFV, DLK2, ISL1, GDF6, TRADD, LYL1, ALDH1A1, ZNF324B, LRRC32, RABGGTA,
PMPCA, CLIC2, SYNJ2, CALHM2, RASEF, LSM11, P2RY11, RIT1, DYNC1I1, ITGA2B, ZBTB10, XPO6, MICAL1, EXOC3, MORN1, FRAT1, NWD2, AUP1, CCDC82, ARSB, CSNK1D, GSG1L, UQCRC2, FANCL, LDB1,
PRKAR1B, KCNH3, KDM2A, LRRC57, PRTN3, GUCY2F, ZDHHC9, AKT3, DENND3, ACAT2, ELFN1, HGF, PEAK3, ZCCHC18, KLK5, KLHL31, RGS11, CD226, RMDN1, CASP6, PSME1, SERF1A, KIF3B, TTYH3, IBA57,
AHSA1, ODC1, MED24, PSMF1, ATP11C, PAPSS2, MAGED2, BMPR1A, EDIL3, LRP6, HNRNPK, DRC10, RABIF, ZC4H2, CLMN, DNAAF4, CEP20, CHP1, SAMD14, TLNRD1, TRPC6, POFUT4, RPS15, RTRAF, BLOC1S2,
ZNF33A, HDAC1, PTDSS1, ADIPOR2

Decreased expression (116):
SLC9A2, BEST2, HNF1B, SPMIP9, SLC22A8, NPPA, GNA15, CHRND, SLC1A2, OR10AG1, CSPG4, FGF20, CYP3A4, KCNJ10, OR2AT4, ROM1, GJA5, UPB1, TGM1, CCR9, C11orf96, LRRTM2, EPOP, TENT5C, ASB17,
TTC21A, KLHDC1, C6orf58, C1orf232, TNFRSF11B, PTGER2, OR4D1, OAZ3, GNLY, CD52, FABP12, RHBDL1, HEATR1, SMIM17, MEF2D, H1-2, SEMA7A, CREB5, AKAP11, NRCAM, SLC3A1, NDUFAF5, DPYSL3, NOTO, P3H1,
STAB1, GPRIN3, RASAL1, TMEM272, H4C5, SSUH2, SEMA3E, ATE1, MTMR12, SDR39U1, TFIP11, HIC2, PLPBP, XRCC4, RLIM, ZNF561, ZNF569, EFHC2, FLACC1, MEI1, CASD1, SENP6, RIPK1, CD2AP, ZNF384,
RERG, LDHAL6A, AKAP8L, ZNF100, ACTR1B, CCM2, SBF2, SLC16A11, ZNF708, PLA2G3, KCNJ12, FAM3B, HSD11B1, CWC22, CDC42, GRHPR, RAB21, TRIB3, HSPA13, NAP1L3, GOLGA6L9, RAPGEF1, C22orf23, WDFY1, DTWD2,
ZNF655, DPP3, EXOC6, ZNF426, PLA2G4A, NCEH1, ELP5, AFG1L, KCTD13, GLE1, NKAIN4, PRDM10, RPH3A, PINK1, MPZ, HCN2

Set: ABHD4
abhydrolase domain containing 4.  (NCBI Entrez Gene Database, 63874)
